Organism: Homo sapiens
Source: Harmonizome dataset CM4AI KOLF21J CRISPRi Gene Perturbation Atlas
Set type: gene perturbation
Association: gene-gene perturbation associations by differential expression of gene A following perturbation of gene B
Measurement: gene expression by RNA-seq

Increased expression (174):
SLC17A8 NT5C1B SH2D4B PAGE4 SLC7A7 TBC1D3B PRM1 SP100 ITGB3 AGXT2 CDKN2A CPHXL2 SH3TC1 GALNTL5 RNASE6 DNAH2 TGM7 DLX5 TAS2R1 BSX UBE2U SLC6A7 GFI1 SP7 SLC6A2
GYPB GPR151 HTR5A PRODH2 SKOR2 NOTUM CD33 FGF6 SPAG8 ABCA4 LVRN MYL4 OR4D9 ZAP70 GALR2 MRC1 PRDM13 SPINK13 C8orf74 ARRDC5 TMEM52B CSRP3 ASB4 H2AC1 FFAR1
HAO2 SLURP2 PLAAT2 CALHM5 TMEM273 CFAP107 CCDC197 CIBAR2 H3C3 GNG5B DPEP2NB SYT15 ROPN1 PLEK2 LILRA4 COX4I2 TPBGL WEE2 SLC22A11 LIPF PCDHA8 WDR38 LOC124906892 IL4 MYH13
C1QTNF9 GJD4 IL1R2 OR9H1 SPATA31E1 EGR2 CDRT15L2 OCM CHST5 GFRAL IL17REL A3GALT2 PRSS37 CATIP ANKRD20A1 C2orf66 TNR TAS2R50 CHI3L1 TAF7L MCCD1 CCL15 ZSCAN4 PRH2 SCGB1A1
PRND GPRC6A PADI1 PPP1R27 HEPACAM SLC18A1 FOXN1 ART1 GH1 IFNK SLC34A3 GPBAR1 PRSS54 LYZ OR4D2 LHX5 KCNA5 IL21 POTEJ CALHM3 ZEB2 HPCA C4orf51 CAMK2A AGA
RAN ATP5MC1 MTFR1 CCDC150 OSGEP SHISA3 IRF3 SOCS6 CACNA1B HIF1A SUMO2 LSM7 DMC1 DRC3 FRMPD3 CACNG3 PPP1R3C PSORS1C1 TNFRSF11A CD27 NOX4 MUC12 HMSD IL1A NRG1
SCRT2 C8orf48 KLHL6 RAP1GAP NHSL3 BCL7C OSBPL2 ANKRD36 NOL6 SUCO UNC79 KIF4A RFX4 CHMP3 HSCB ZC3H12C BLTP2 MTFR1L STK39 MROH1 HTR2C SAMD12 CNGA1 CCSER2

Decreased expression (74):
- PCDHB12 (protocadherin beta 12)
- OXTR (oxytocin receptor)
- CLCNKA (chloride voltage-gated channel Ka)
- C1orf105 (chromosome 1 open reading frame 105)
- WLS (Wnt ligand secretion mediator)
- BARX1 (BARX homeobox 1)
- TRPC6 (transient receptor potential cation channel subfamily C member 6)
- NTSR1 (neurotensin receptor 1)
- PRSS51 (serine protease 51)
- CPB1 (carboxypeptidase B1)
- PTK6 (protein tyrosine kinase 6)
- TMEM31 (transmembrane protein 31)
- NRGN (neurogranin)
- MDFIC2 (MyoD family inhibitor domain containing 2)
- SGPP2 (sphingosine-1-phosphate phosphatase 2)
- MAP3K7CL (MAP3K7 C-terminal like)
- ELOA2 (elongin A2)
- LY6H (lymphocyte antigen 6 family member H)
- ALG10B (ALG10 alpha-1,2-glucosyltransferase B)
- KLHL33 (kelch like family member 33)
- GZMM (granzyme M)
- C10orf67 (chromosome 10 open reading frame 67)
- PIGZ (phosphatidylinositol glycan anchor biosynthesis class Z (Gwada blood group))
- PDE6A (phosphodiesterase 6A)
- LY6G5C (lymphocyte antigen 6 family member G5C)
- GNA15 (G protein subunit alpha 15)
- ADRA2A (adrenoceptor alpha 2A)
- FATE1 (fetal and adult testis expressed 1)
- NLRP14 (NLR family pyrin domain containing 14)
- EFCC1 (EF-hand and coiled-coil domain containing 1)
- PRTN3 (proteinase 3)
- TBX1 (T-box transcription factor 1)
- RRH (retinal pigment epithelium-derived rhodopsin homolog)
- ZNF521 (zinc finger protein 521)
- BBC3 (BCL2 binding component 3)
- SRC (SRC proto-oncogene, non-receptor tyrosine kinase)
- KIF16B (kinesin family member 16B)
- MMRN2 (multimerin 2)
- AZIN2 (antizyme inhibitor 2)
- BAK1 (BCL2 antagonist/killer 1)
- NIPSNAP3B (nipsnap homolog 3B)
- PECR (peroxisomal trans-2-enoyl-CoA reductase)
- SAP25 (Sin3A associated protein 25)
- SLC8A1 (solute carrier family 8 member A1)
- TYRO3 (TYRO3 protein tyrosine kinase)
- DZIP3 (DAZ interacting zinc finger protein 3)
- UNC5C (unc-5 netrin receptor C)
- RNF20 (ring finger protein 20)
- ZNF785 (zinc finger protein 785)
- IGFLR1 (IGF like family receptor 1)
- XPO6 (exportin 6)
- PABIR3 (PABIR family member 3)
- CENPP (centromere protein P)
- FNDC7 (fibronectin type III domain containing 7)
- EFCAB14 (EF-hand calcium binding domain 14)
- HDAC9 (histone deacetylase 9)
- CHST10 (carbohydrate sulfotransferase 10)
- PRPF40A (pre-mRNA processing factor 40A)
- EDEM3 (ER degradation enhancing alpha-mannosidase like protein 3)
- XK (X-linked Kx blood group antigen, Kell and VPS13A binding protein)
- C5orf58 (chromosome 5 open reading frame 58)
- MZB1 (marginal zone B and B1 cell specific protein)
- NLRC3 (NLR family CARD domain containing 3)
- SMTN (smoothelin)
- UTP15 (UTP15 small subunit processome component)
- LIPE (lipase E, hormone sensitive type)
- TMEM236 (transmembrane protein 236)
- METAP1D (methionyl aminopeptidase type 1D, mitochondrial)
- PBXIP1 (PBX homeobox interacting protein 1)
- CSGALNACT1 (chondroitin sulfate N-acetylgalactosaminyltransferase 1)
- PFKFB1 (6-phosphofructo-2-kinase/fructose-2,6-biphosphatase 1)
- RNF39 (ring finger protein 39)
- CEP72 (centrosomal protein 72)
- ORMDL2 (ORMDL sphingolipid biosynthesis regulator 2)

Gene set: ZFP2
ZFP2 zinc finger protein.  (NCBI Entrez Gene Database, 80108)
